Organism: Homo sapiens
Source: Harmonizome dataset GEO Signatures of Differentially Expressed Genes for Viral Infections
Set type: virus perturbation
Association: gene-virus associations by differential expression of gene following viral infection
Measurement: gene expression by microarray

Increased expression (300):
IFRD1, PRORSD1P, CARD6, RHBDL2, ARID5B, LOC100507217, SPTSSA, MAGT1, CHMP1B, DUSP1, ZNF550, GUSBP15, SP140, IFI27L1, ZNF274, STYK1, HSD17B7, S100P, AK2, GNPNAT1, LAT, MESD, EIF2B1, EIF2AK2, METTL17,
TMEM87B, PGBD2, SP140L, DENR, NDUFS2, LOC401127, FDPS, SLPI, C1R, DUSP12, ZNF518B, ZNF543, C6orf62, ZNF750, ZNF595, COL24A1, MAP3K5, LNX2, ACSL4, MAIP1, RBM3, GPCPD1, PDHX, FAM90A1, IL1RAP,
KYAT3, STRADB, ZNF217, SLC7A6OS, MARCHF5, NOX1, TRA2B, PRSS16, MX1, LIN7C, UNC50, CCZ1B, TMTC1, MAP2K6, TMEM161B, LYSMD1, ZMYND15, PIGH, ZNF250, WDR53, ZNF354B, ITGB7, GPD2, SIKE1, DHX58,
PIGL, PTPRCAP, CTAGE11P, SMARCA5, MT2A, RAB27A, HERC6, BANK1, VPS26C, DIMT1, AMD1, EMC9, FNBP4, KDM4C, GYG1, ZNF670, ISG15, MBIP, KIF5B, IRF9, CHKB, NADSYN1, MRPL44, GEMIN7, TMEM184C,
KRT24, ETV3, CPEB4, AGR2, XAF1, ERO1A, ZNF419, TNFRSF11A, TTC13, IFITM1, PITPNB, SAMHD1, BST1, SPCS2, NAMPT, ANKIB1, MICB, RPP14, ZNF333, UHRF2, XIAP, CD55, UTP11, EPSTI1, USP33,
GAN, TBC1D3P2, KCTD6, KSR1, SMAD1, SPCS3, TSFM, DERL1, EIF3J, ACAT2, H3C3, TUBD1, LOC100505502, TIMM9, CCDC93, ADGRF1, ABAT, FOS, EIF5, F2RL1, TOR1AIP1, ARSJ, GABARAPL1, ZC3HAV1, CDC37L1,
CYP51A1, GSTT2, KDM5D, GALNT12, NFE2L3, CCNYL1, APOOL, DYRK1A, NUB1, IFITM4P, MIS12, MCTP2, FGF7P6, OAS3, PRRX2, TOP1P2, PARP14, SLU7, ATXN10, OAS1, BTN3A3, LOX, HES1, PANK2, COMMD2,
RPL35, STEAP1, ASH1L-AS1, ESRP1, ATP7A, SAMD8, ACBD3, BCL10, CALCRL, BPIFA1, RAB5IF, PXK, GALT, FKBP3, BMAL2, THUMPD2, ADCY7, PSME2, IFI44, PLPP6, ZBTB2, CCZ1, INSIG1, SRSF5, NMRK1,
HSPA5, HEXB, PCGF5, DUSP16, SPRY1, UBQLNL, ACER3, CADPS2, HMGN1, SHC4, PPP1R12A, RB1, SP100, OVOL1, APOBEC3A, PSME1, IFI44L, CTAGE9, NPL, FASTKD3, DENND1B, ZNF133, SUOX, CYLD, ACAD8,
MEIS3P1, MED8, SGK1, FAM209A, VPS4B, LIPA, SWAP70, NSMCE4A, ST3GAL3, HSH2D, HDHD3, MSMO1, CPT1B, IFIT5, ZNF226, AQP5, MAP3K1, HSD17B10, C1S, SP110, NUDT15, HMGCS1, HLA-G, CDC42SE2, HPRT1,
CTSC, CCNL1, PVRIG, CMSS1, IFITM3, METAP1, STK17B, S100A12, CTSB, GTPBP10, IFI16, TMEM9B, TRIM22, MPZL2, DTX3L, PHF11, PLAA, ATF6B, UBXN2A, RRAS2, OXSR1, CYP2C18, SHISA5, YRDC, GZF1,
DNAJB9, AKIP1, PARP10, CRYBB2, CXCL17, DDX5, HDX, LRR1, C1GALT1, JMY, LPAR6, ELOVL7, CSTF2, JUNB, ZBTB24, HBE1, GRHL1, GCH1, DMRTA1, RBM8A, NFKBIA, NMT1, AKAP17A, TRAM1L1, ADAM28

Decreased expression (300):
SIVA1, NAP1L4, GPR161, HHAT, SERINC3, FKBP1A, KIF3B, OST4, NDUFB7, ASB8, HIGD2A, KLHDC10, ZNF473CR, SERF2, SRGAP2C, CD24, VMA21, MEX3B, ADIPOR1, LOC400684, STRBP, TPM2, IGBP1, HSPA1L, TOMM22,
CALU, LINC00589, ATXN1, HSP90AB1, DYRK2, TRAF3, PPIA, NOA1, CHCHD2, PAM16, NEBL, MMACHC, AKR7A3, WDR31, ENAH, C17orf58, DCTN3, MRPL37, ACAD11, TBL1XR1, BRK1, ABHD2, EPS15, PXN, PRICKLE2,
ACYP2, YWHAE, PRSS12, MRPL23, PRMT2, CACUL1, TMEM147, CYB5D2, C20orf96, HEATR3, NSMCE1, METTL9, TFDP2, OSBPL1A, ST6GALNAC2, IPO5, NBAS, BANF1, ATP5MC2, DCAKD, TMEM42, NAA35, CNOT6, RPL10, TP53BP1,
COX8A, CEP85L, TUSC2, XPNPEP3, SWI5, CUL4A, PSTPIP1, SLC39A6, LRRC37BP1, SLFN13, CCNDBP1, EGLN1, NDUFB1, CEP76, FAM27E3, MIPEP, TOMM6, SPG21, LHPP, EIF4A2, NDUFA1, TMEM98, NDUFB2, UBE2D4, HSD11B1L,
ZNF664, BOLA1, WBP1, TSTD3P, PRDX5, LOC644656, GABPB1-AS1, ZMAT2, TMEM183BP, SPEN-AS1, LDLRAD1, NUP50, DDX56, LOC727916, LOC100506990, MRPS24, POLH, AKR1B1, ANAPC15, STK16, CHID1, TSPAN6, TRIM74, COP1, NDUFA7,
PCGF1, UROD, FAM220A, HDGFL3, ATP5MK, PFDN5, RNF8, ANKHD1-EIF4EBP3, MSI2, JOSD2, MYH10, TMEFF2, CHD1L, URI1, ARPP19, PET100, NDN, SDHC, SNU13, SNRNP25, PARVA, PMS2, LRRC37B, COPZ1, SEPHS1,
RYK, RBM4B, TPGS2, FAM120B, RHCE, TM9SF2, PIN1, TMEM9, AZIN1, KLHL27, DHRS4-AS1, PYCR2, ALDH3B1, GALNT11, SEC31A, ADGRA3, FANCF, PSCA, UBE2Q2P1, COG1, UNC119B, TLCD5, FBXO11, ZNF570, PECR,
PAIP2B, TOMM7, METTL2B, DNAH3, GSPT1, TIMM8B, MAP1LC3B, MGMT, LOC100133091, NPRL2, TMEM121, TMX2, PHLDB1, LRATD1, NUP155, YBEY, ANAPC5, LOC100652824, SAMM50, FAU, RNF144B, LRRC57, H3-3A, CES1, STARD10,
USP32, EIF3D, CERS6, ORMDL2, CYB561, MPC2, RPA3, TSPAN5, MEMO1, CCDC88A, SNX29, CAPS, TSTD1, GCOM1, NDUFAB1, MYG1, BTRC, XPO7, RPL10L, MRPL45, LOC642852, SLC25A20, STARD3NL, STAU1, UBL3,
PPP2R5E, CASTOR3P, ZNF607, PNPLA4, PMS2P4, ZDHHC4, PIR, ARIH1, CDHR4, ANAPC7, MYO6, WAPL, EXOC4, EI24, NUDT18, FBXO30, NDUFA11, AKR1A1, SEC22C, MAP1LC3A, PACSIN2, EIF4E3, SIRT5, FNDC11, SUPT16H,
TSLIG3C, DLAT, UBA52, PEX7, SFXN3, SCRN1, NLN, LOC158960, LOC100287015, YIPF2, ANXA5, BAD, HDHD5-AS1, APPL2, UQCR10, ZFP90, SLC25A17, BPHL, SUPT4H1, DZANK1, MYO1E, DGCR6, DALRD3, PELI1, ENDOG,
C21orf58, DUSP14, HNRNPC, GINS3, ZCCHC7, PPP1R21, SCARNA17, DPM3, OLA1, AKR7L, SMURF2, ATP5F1C, AGTPBP1, TDP1, CBX5, ST13, TMEM101, GSPT2, PPP1R7, UBAC1, KCTD17, EIF2S3, CDK19, CC2D2A, GSTT1

Set: SARS-CoV_84Hour_23935999_GSE47960
Study: GSE47960
Link: http://www.ncbi.nlm.nih.gov/geo/query/acc.cgi?acc=GSE47960
